Organism: Homo sapiens
Source: Enrichr library LINCS L1000 Chem Pert
Set type: genes differentially expressed after treatment with a drug or compound
Resource: https://clue.io/

Up-regulated or higher (46):
KRT31, FGA, CNPPD1, CYP4B1, ULK2, AASS, FBXO9, NOTCH2, DR1, ANKRD12, NPM1, BMP15, CPD, DBH, ZWINT, CARD8, KLHL26, AMDHD2, CEP76, NPM3, GABRR2, ADCY2, ZWILCH, PARD3, CD81,
AP2B1, ZXDB, MIA2, CHP2, IL22RA1, ADCY9, IGHM, PTMA, ABI2, NOP14-AS1, CALM1, DCAF11, ZXDC, ARHGEF3, EIF3B, AGL, ARHGAP19, BNC2, CLU, DOCK6, DPYSL4

Down-regulated or lower (19):
ABCA5, ABCA6, ADRA1A, ADRB3, AKR1C1, ATP2B2, ATXN7L1, CIB2, COL8A1, DHRS2, DLEC1, EML3, FAM120A, FLJ11292, GP2, HCG4, MLN, NALF2, PCM1

Gene set: CPC005 A375 24H-rlm-1-127-10.0
